Organism: Homo sapiens
Source: Enrichr library LINCS L1000 Chem Pert
Set type: genes differentially expressed after treatment with a drug or compound
Resource: https://clue.io/

Up-regulated or higher (93):
- MARS1 (methionyl-tRNA synthetase 1)
- CDHR1 (cadherin related family member 1)
- CLDN7 (claudin 7)
- HSD17B11 (hydroxysteroid 17-beta dehydrogenase 11)
- POLD4 (DNA polymerase delta 4, accessory subunit)
- EMC7 (ER membrane protein complex subunit 7)
- DICER1 (dicer 1, ribonuclease III)
- DISC1 (DISC1 scaffold protein)
- ASRGL1 (asparaginase and isoaspartyl peptidase 1)
- CLEC7A (C-type lectin domain containing 7A)
- BNC2 (basonuclin zinc finger protein 2)
- INTS3 (integrator complex subunit 3)
- CEP76 (centrosomal protein 76)
- B3GALT1 (beta-1,3-galactosyltransferase 1)
- ESR1 (estrogen receptor 1)
- APBB2 (amyloid beta precursor protein binding family B member 2)
- ARID5A (AT-rich interaction domain 5A)
- CASKIN2 (CASK interacting protein 2)
- LSM14A (LSM14A mRNA processing body assembly factor)
- CHRNA9 (cholinergic receptor nicotinic alpha 9 subunit)
- ACTG1 (actin gamma 1)
- ALDOB (aldolase, fructose-bisphosphate B)
- ARHGAP25 (Rho GTPase activating protein 25)
- FBXL12 (F-box and leucine rich repeat protein 12)
- L1CAM (L1 cell adhesion molecule)
- TBC1D1 (TBC1 domain family member 1)
- MVB12B (multivesicular body subunit 12B)
- CCL25 (C-C motif chemokine ligand 25)
- HSP90B1 (heat shock protein 90 beta family member 1)
- ERLIN1 (ER lipid raft associated 1)
- ASB4 (ankyrin repeat and SOCS box containing 4)
- DR1 (down-regulator of transcription 1)
- CD81 (CD81 molecule)
- PHGDH (phosphoglycerate dehydrogenase)
- CLN3 (CLN3 lysosomal/endosomal transmembrane protein, battenin)
- FBL (fibrillarin rRNA 2'-O-methyltransferase)
- PHKB (phosphorylase kinase regulatory subunit beta)
- NOS3 (nitric oxide synthase 3)
- ERGIC3 (ERGIC and golgi 3)
- TOMM70 (translocase of outer mitochondrial membrane 70)
- STXBP1 (syntaxin binding protein 1)
- EOLA1 (endothelium and lymphocyte associated ASCH domain 1)
- HNF4G (hepatocyte nuclear factor 4 gamma)
- EP300 (EP300 lysine acetyltransferase)
- LCN2 (lipocalin 2)
- SH3BP5 (SH3 domain binding protein 5)
- HSPH1 (heat shock protein family H (Hsp110) member 1)
- ELAVL2 (ELAV like RNA binding protein 2)
- SLC19A4P (solute carrier family 19 member 4, pseudogene)
- CACNG5 (calcium voltage-gated channel auxiliary subunit gamma 5)
- HDC (histidine decarboxylase)
- HOMER2 (homer scaffold protein 2)
- CAPZA2 (capping actin protein of muscle Z-line subunit alpha 2)
- CTF1 (cardiotrophin 1)
- LMO4 (LIM domain only 4)
- CENPS (centromere protein S)
- GOLGA2 (golgin A2)
- HAVCR1 (hepatitis A virus cellular receptor 1)
- ADAMTS8 (ADAM metallopeptidase with thrombospondin type 1 motif 8)
- INHBE (inhibin subunit beta E)
- IL13RA1 (interleukin 13 receptor subunit alpha 1)
- TCERG1 (transcription elongation regulator 1)
- FAM149B1 (family with sequence similarity 149 member B1)
- CALM1 (calmodulin 1)
- NEMP1 (nuclear envelope integral membrane protein 1)
- NR0B2 (nuclear receptor subfamily 0 group B member 2)
- LPGAT1 (lysophosphatidylglycerol acyltransferase 1)
- PTK2B (protein tyrosine kinase 2 beta)
- IFNA2 (interferon alpha 2)
- UBQLN2 (ubiquilin 2)
- DSG2 (desmoglein 2)
- CAT (catalase)
- NR0B1 (nuclear receptor subfamily 0 group B member 1)
- CACNG4 (calcium voltage-gated channel auxiliary subunit gamma 4)
- GRID2 (glutamate ionotropic receptor delta type subunit 2)
- BAP1 (BRCA1 associated deubiquitinase 1)
- CDV3 (CDV3 homolog)
- C5 (complement C5)
- PKP3 (plakophilin 3)
- IGHM (immunoglobulin heavy constant mu)
- ANKRD12 (ankyrin repeat domain 12)
- ZNF586 (zinc finger protein 586)
- DTNA (dystrobrevin alpha)
- GPC1 (glypican 1)
- POU3F2 (POU class 3 homeobox 2)
- ANK1 (ankyrin 1)
- ENC1 (ectodermal-neural cortex 1)
- PPP1CC (protein phosphatase 1 catalytic subunit gamma)
- ARL4A (ARF like GTPase 4A)
- ABCA1 (ATP binding cassette subfamily A member 1)
- EIF5A (eukaryotic translation initiation factor 5A)
- PPCDC (phosphopantothenoylcysteine decarboxylase)
- ATP1A1 (ATPase Na+/K+ transporting subunit alpha 1)

Down-regulated or lower (64):
- ABCF3 (ATP binding cassette subfamily F member 3)
- ABHD5 (abhydrolase domain containing 5, lysophosphatidic acid acyltransferase)
- AGK (acylglycerol kinase)
- AKR1C1 (aldo-keto reductase family 1 member C1)
- ALG12 (ALG12 alpha-1,6-mannosyltransferase)
- ANK1 (ankyrin 1)
- ANK2 (ankyrin 2)
- ARFGAP1 (ARF GTPase activating protein 1)
- ARL3 (ARF like GTPase 3)
- ATXN2L (ataxin 2 like)
- BAIAP3 (BAI1 associated protein 3)
- BCAT1 (branched chain amino acid transaminase 1)
- CACNB2 (calcium voltage-gated channel auxiliary subunit beta 2)
- CALY (calcyon neuron specific vesicular protein)
- CAPN9 (calpain 9)
- CAPNS1 (calpain small subunit 1)
- CLIC4 (CLIC family member 4)
- COPB2 (coat protein complex I subunit beta 2)
- CRYZ (crystallin zeta)
- CYP3A43 (cytochrome P450 family 3 subfamily A member 43)
- DDX3X (DEAD-box helicase 3 X-linked)
- DDX47 (DEAD-box helicase 47)
- DNAH3 (dynein axonemal heavy chain 3)
- DUSP22 (dual specificity phosphatase 22)
- EBP (EBP cholestenol delta-isomerase)
- EPB41L4B (erythrocyte membrane protein band 4.1 like 4B)
- EPHB1 (EPH receptor B1)
- EPS15L1 (epidermal growth factor receptor pathway substrate 15 like 1)
- FGA (fibrinogen alpha chain)
- FPGS (folylpolyglutamate synthase)
- GNB1L (G protein subunit beta 1 like)
- GPATCH8 (G-patch domain containing 8)
- H2BC5 (H2B clustered histone 5)
- H3C3 (H3 clustered histone 3)
- HARS1 (histidyl-tRNA synthetase 1)
- HLA-DRA (major histocompatibility complex, class II, DR alpha)
- IL1R1 (interleukin 1 receptor type 1)
- KIFBP (kinesin family binding protein)
- LINC01565 (long independently transcribed non-coding RNA 1565)
- MAPKAPK2 (MAPK activated protein kinase 2)
- MAPKBP1 (mitogen-activated protein kinase binding protein 1)
- MTCL1 (microtubule crosslinking factor 1)
- NALF2 (NALCN channel auxiliary factor 2)
- NOX1 (NADPH oxidase 1)
- NQO2 (N-ribosyldihydronicotinamide:quinone dehydrogenase 2)
- NTRK2 (neurotrophic receptor tyrosine kinase 2)
- NUS1P3 (NUS1 pseudogene 3)
- OPLAH (5-oxoprolinase, ATP-hydrolysing)
- OXA1L (OXA1L mitochondrial inner membrane insertase)
- PRAMEF11 (PRAME family member 11)
- PSMG1 (proteasome assembly chaperone 1)
- PYGL (glycogen phosphorylase L)
- RECK (reversion inducing cysteine rich protein with kazal motifs)
- TJP1 (tight junction protein 1)
- TOP2A (DNA topoisomerase II alpha)
- TP53BP2 (tumor protein p53 binding protein 2)
- ZNF148 (zinc finger protein 148)
- ZNF783 (zinc finger protein 783)
- ZNF787 (zinc finger protein 787)
- ZNF79 (zinc finger protein 79)
- ZNF862 (zinc finger protein 862)
- ZNHIT2 (zinc finger HIT-type containing 2)
- ZNHIT3 (zinc finger HIT-type containing 3)
- ZNHIT6 (zinc finger HIT-type containing 6)

Gene set: CPC006 LOVO 6H-mln2238-10.0
